Organism: Homo sapiens
Source: Enrichr library RNAseq Automatic GEO Signatures Human
Set type: genes differentially expressed between conditions of a GEO RNA-seq study

Up-regulated or higher (250):
ABCB1, ABCC6P1, ABCG2, AC027612.4, ACE2, AKAP19, AKR1B10, ANKRD12, AOC1, APPL2, AQP11, ARHGAP45, ATOSB, ATP1B1, ATP6AP1, ATP6V0C, ATP6V1D, B3GNT5, BTNL3, BTNL8, C1orf115, C1QTNF12, C2CD2L, C3orf85, CA1,
CA13, CALML4, CCDC107, CCL14, CCNYL1, CCPG1, CD1D, CD55, CDH1, CDHR2, CDHR5, CDKN1A, CDKN2B, CDS1, CES2, CHST5, CHST6, CKB, CLDN12, CLDN7, CLIP1, CPEB3, CREB3L3, CREBRF, CXADR,
CYP27A1, CYP2S1, DHRS11, DNAJB2, DNAJB9, DSC2, DST, DUOX2, DUSP3, DUSP8, DYSF, EIF4E3, ENTPD7, ENTPD8, ERLN, ERO1A, EXT1, F10, FABP1, FABP2, FAHD2P1, FAM13A, FAM177A1, FAM219A, FAM47E-STBD1,
FNDC3B, FRMD3, FXYD3, FZD5, GAB1, GBA2, GDI1, GLRA4, GNG12, GPR37L1, GPRIN2, GRN, GTPBP2, GUCA2A, GUCY2C, HAPLN4, HDAC9, HEPH, HHLA2, HPGD, HSD17B11, HSD17B2, HSPA5, HSPB1, ID1,
IL13RA1, IL6R, INAVA, ITFG1, ITGB6, JOSD1, KCNK6, KRT20, LGALS3, LHFPL2, LIMA1, LPIN2, LRP10, LRRC1, LTBP1, MAF, MALL, MAP1LC3B, MARVELD2, MARVELD3, MAST3, MDK, MEP1A, MGAT4A, MGLL,
MMP15, MNMIP1, MOGAT2, MTM1, MUC12, MUC13, MXI1, MYL9, MYO15B, MYO1E, MYO6, MYO7B, MYRFL, NAAA, NABP1, NCSTN, NEU1, NFE2L1, NHERF4, NR3C2, OCLN, PGAP6, PHF1, PHGR1, PHLPP2,
PIAS1, PICALM, PIP4K2C, PITPNM2, PKIB, PLA2G12B, PLAC8, PLOD2, PPIC, PPP1R14D, PPP2CB, PPP2R5B, PRR13, PSEN1, PTGES, PTPRB, PTPRM, PTPRR, RAB11FIP1, RAB11FIP5, RAB17, RASGEF1B, RGS2, RHOC, RHOU,
RIN2, RIOK3, RIT1, RNF103, RP11-314N13.10, RP11-77K12.7, SAMD4A, SAR1B, SCAMP2, SCARB2, SDCBP2, SEC24A, SEMA6A, SHC2, SLC11A2, SLC16A4, SLC20A2, SLC25A20, SLC26A11, SLC30A1, SLC30A10, SLC39A14, SLC39A4, SLC3A1, SLC40A1,
SLC41A2, SLC51B, SLC7A7, SLCO2B1, SMIM5, SMPD1, SMPD3, SPINT1, SPPL2A, STBD1, STYK1, SUSD6, SWAP70, TCN2, TDRD7, TFF2, THBS1, TIMP2, TLCD2, TM6SF2, TMEM127, TMEM150B, TMEM181, TMEM45B, TMEM54,
TMEM82, TMIGD1, TOR1AIP2, TP53INP2, TPM1, TRANK1, TRIM36, TSC22D2, TSPAN3, TUBAL3, TUBB2A, TUFT1, UGCG, UGP2, USP2, USP53, VWA7, XPNPEP2, YPEL5, ZBTB34, ZFAND3, ZFYVE1, ZNF274, ZSWIM8, ZZEF1

Down-regulated or lower (250):
ACAT1, ADSL, AP005901.1, AP1S2, AQP2, ARAP3, ARHGAP11B, ARHGEF19, ARK2C, ASF1B, AURKB, B9D1, BIRC5, BRCA1, BUB1, BUB1B, BZW2, C14orf132, C19orf48P, C21orf58, C4orf46, C5, CAD, CBFB, CCDC18,
CCNB1, CCNB2, CCNF, CDC20, CDC25C, CDC45, CDCA3, CDCA4, CDCA5, CDCA7, CDCA7L, CDCA8, CDK1, CDK4, CDT1, CENPA, CENPM, CENPO, CEP170, CEP55, CEP85, CHAF1A, CHTF18, CIMIP2C, CIP2A,
CIT, CMTM7, CORO1A, CTDSPL, DEPDC1B, DLGAP5, DNA2, DNAH2, DOK7, DPH5, DTL, DTYMK, E2F2, ECT2, EIF3L, EME1, EPHB3, ESPL1, ETV5, EXO1, FAM43A, FANCA, FANCD2, FANCG, FANCI,
FBXO5, FGFRL1, FOXM1, GINS4, GJA3, GLS2, GRAMD1A, GSDMA, H1-5, H2AC11, H2AC12, H2AC13, H2AC14, H2AC17, H2AC21, H2AC7, H2AC8, H2AX, H2BC10, H2BC11, H2BC12, H2BC12L, H2BC13, H2BC15, H2BC17,
H2BC21, H2BC26, H2BC4, H2BC5, H2BC6, H2BC7, H2BC8, H2BC9, H3C11, H3C12, H3C13, H3C14, H3C15, H3C2, H3C7, H3C8, H4C1, H4C11, H4C13, H4C14, H4C3, H4C4, H4C5, HASPIN, HAUS4,
HJURP, HMGA2, HMGB2, HMMR, IL17D, IMPDH2, INCENP, IPO5, ISYNA1, ITGB3BP, KCNN4, KIF11, KIF14, KIF15, KIF20A, KIF20B, KIF22, KIF23, KIF2C, KIF4A, KIFC1, KNSTRN, KNTC1, LCK, LIG1,
LMNB1, LRP8, MACROH2A2, MAD2L1, MAGEF1, MCM10, MCM2, MCM4, MCM7, MGME1, MIS18A, MIS18BP1, MOSMO, MSH2, NCAPD2, NCAPD3, NCAPG, NCAPG2, NCAPH, NDC1, NDC80, NEIL3, NEK2, NLE1, NONO,
NPM1, NRM, NSD2, NT5DC2, NUDT21, NUSAP1, ODF2, PALD1, PCLAF, PELP1, PIF1, PIMREG, PKMYT1, PLK4, POLD1, POLQ, POLR1E, PRC1, PRIM1, PRKDC, PRR7, PSRC1, PTK7, PTTG1, RACGAP1,
RAD51AP1, RAD54B, RAD54L, RBFA, RCC2, RECQL4, RFC2, RFC3, RFC4, RHNO1, RIBC2, RNASEH2A, RPL10A, RRM1, RRM2, SACK1D, SAPCD2, SARS2, SKA3, SLC35F2, SLC43A1, SLC7A2, SMTN, SNRPA, SNX5,
SPAG5, SPC24, SPDL1, SSRP1, STMN1, TFAM, THG1L, TIAM1, TKFC, TOP2A, TP53, TPX2, TRAIP, TRIP13, TROAP, TRUB2, UBE2C, UBE2T, UCK2, UHRF1, UNG, WDR35, WDR76, ZNF496, ZNRF3

Set: Microfludic Static Culture Conditions GSE153191 1
Study: GSE153191
